Set: NT5E
Species: Homo sapiens
Database: Harmonizome dataset LINCS L1000 CMAP CRISPR Knockout Consensus Signatures
Description: 5'-nucleotidase, ecto (CD73). The protein encoded by this gene is a plasma membrane protein that catalyzes the conversion of extracellular nucleotides to membrane-permeable nucleosides. The encoded protein is used as a determinant of lymphocyte differentiation. Defects in this gene can lead to the calcification of joints and arteries. Two transcript variants encoding different isoforms have been found for this gene.[provided by RefSeq, Mar 2011] (NCBI Entrez Gene Database, 4907)
Link: https://ncbi.nlm.nih.gov/gene/4907
Set type: gene perturbation
Association: gene-gene associations by differential expression of gene A following perturbation of gene B
Measurement: gene expression by L1000 assay

Increased expression (250):
CXCL12, IFIT1, ATP6V1D, SFRP1, CRYAB, MAL, ADIRF, AREG, IFI27, KCNJ16, PLN, AOC1, FHL1, FIS1, GATM, OXA1L, TMEM176B, NEBL, MGP, TFF1, PEG3, FABP4, PHLDA1, BMP7, ARHGEF6,
RGS5, PLP1, GPR183, LY96, G0S2, TM9SF3, TNNC1, CFD, EEF1A2, ANXA1, CPVL, MX1, CXCL8, ATF3, C1orf54, PAN2, RAB11FIP1, TMEM176A, CD86, ISG15, SRPX, ARHGAP6, UCHL1, ACKR1, CA2,
SPARCL1, ADD3, PPARG, IFI44L, DHRS2, CD93, ATP1A2, SELL, ADH1B, LPXN, ANK2, THBS4, EGR2, PTGER4, MRPS33, OGN, PNMA8A, ALDH1A1, GATA6, SFRP4, APOLD1, ABCA8, TMEM255A, NES, RAB8B,
CRABP1, FLRT3, EVI2A, SLC4A4, JAM2, RNF128, COL14A1, DMAC2L, RPL36AL, CD52, IFI44, GALC, FGL2, XIC, UPP1, LDB3, CDH1, HBEGF, AP1S2, CTSS, CEP15, MME, FABP7, SNHG32, GNA13,
NLGN4X, SAMHD1, ADAM19, EDN3, THBD, AKAP12, CFI, SLC2A10, ACTA2, SLC2A3, PDK4, HILPDA, FAM107A, IL1R2, EPB41L3, MUC5AC, LMBRD1, FMO1, RGCC, AQP1, GYPC, BEX1, MFAP5, MATN2, RCAN1,
PDZK1, GPX3, TPK1, LAMP3, SLN, CHRDL1, ME2, CNTN1, OLFML3, TMT1A, C7, PCOLCE2, CNOT4, SSPN, GAP43, MDK, PTEN, ACTG2, PTPRN2, MYBPC1, TRIM22, MYOT, MYOZ2, STK10, KCNJ15,
DOK5, CREM, CDH3, PLSCR1, GREB1, ARHGAP15, SRPX2, MEOX2, HTR2B, TUBB2B, DNAJB9, SALL1, TNNT1, SLC35G2, VWF, MRPS28, DLST, ABCG2, KLF4, GALNT12, IMPDH2, ADGRL4, ELOVL2, CHGB, MYL6B,
TADA2A, SEMA6A, CTSE, LGALS4, RRS1, NPY1R, RSL24D1, OPHN1, SERPINA3, UNC45A, COMMD10, ITGA4, PFDN5, CA4, KLF6, CHMP2B, MS4A6A, TTN, SULT1C2, MS4A4A, PLS3, YAF2, NMRK1, RASSF2, JPT1,
CADPS2, PCSK5, BEX4, PLPBP, TAGLN2, KRT13, ADAMTS5, IFI16, B3GNT2, MARCHF3, TST, CLEC4A, SLC7A7, ACAA2, VCL, IGFBP6, TCEAL2, OAS2, CLCA4, PLIN2, ABLIM1, CSRP3, CDH5, TFRC, PLA2G2A,
HSPB8, PBK, EDNRB, SPINK1, MAB21L2, ID4, SAMD4A, AOX1, S100B, COX4I1, PTHLH, CNIH3, CLIC2, MCAM, NELL1, CMAS, IGBP1, LY86, MYH2, POT1, AK4, OPN3, TNFAIP6, GPC3, ARID4A

Decreased expression (249):
DNAJA3, RPS4Y1, HS2ST1, MAP7, PMP22, RAPSN, SIRT3, KRT17, LCN2, S100A8, TPSAB1, NPY, TLE1, TMEM158, LOXL1, S100A9, DLK1, ELN, TGFB1, LGR5, PRSS21, STAT3, FARP1, CRYM, ENC1,
TCTA, MN1, SKIC2, S100A2, NSMF, CST6, H2BC12, GNA11, COMP, LAPTM4B, EZR, MMP7, EML3, HGS, ADARB1, BMI1, NVL, MLPH, COL7A1, LDOC1, MGRN1, LIMCH1, PYGL, NBL1, SH3BGRL,
TRPM4, DLX5, KRT16, PRG2, RUNX1, COG7, AKT1, OSBPL10, AZU1, LSS, BGN, LRRC15, MYL1, SORBS2, TSC2, COCH, PHACTR2, DNMT3A, SMAD7, BASP1, PIK3R1, C4BPA, PSD3, CP, CHKB,
H1-2, RIPK4, AMIGO2, MET, DVL1, MICAL2, SOX9, MMP9, GAPDH, SLC25A14, BIK, NXN, EHD2, NPLOC4, NPIPA1, SPOCK1, GLS, MLLT3, NNMT, RAB8A, EYA1, PIAS3, CPB1, SIX2, EXOC7,
COL4A5, CIT, IGHMBP2, PRKAR1A, COL5A1, RNF40, LAMB3, ACTN1, EIF3B, STEAP3, CYTH1, STK25, FAAP100, DEAF1, ATG4B, FASN, LRFN4, MAZ, MYB, KLK3, NUMA1, DNAJC12, MMP11, COMT, CPS1,
LTBP2, DUS1L, CHD1L, CRLF1, RNF43, SLC7A5, AKR1B1, SIKE1, SLC26A2, PRKCZ, AP3D1, PALM, IGFBP1, DLGAP4, STIP1, KIF5B, ACTN4, AKR1C1, RIC8A, NKX3-1, SLC4A2, DACH1, CELSR1, CBR4, CCNL2,
PTK7, SLC22A1, PLXND1, FHIP2B, SMYD3, HK1, TBC1D9B, GTF3C1, NOTCH2, CD82, PILRB, MIOS, MEST, SLPI, PAPSS1, PRSS8, DDN, VKORC1, P4HB, DAPK1, ATP7A, AEBP1, ACAN, SLCO4A1, SUB1,
MEIS2, KDM1A, DEGS1, RBM10, SFN, FAM30A, MBD3, SRC, TGM2, SMARCA4, ST6GAL1, ITPR3, RNF2, AKR1C2, RRBP1, IL17RC, ALDH3A2, PPP1R3C, RPN2, TNS3, ITGBL1, AQP3, INPP5A, CACNA1A, ATAD3A,
TTC3, LGR4, KCNS3, MAGED1, BCR, CUL7, IKZF1, MRPL12, SERPINA4, ELANE, TM7SF2, FARSA, CHST2, BBS1, PLEC, ILF3, DCLK1, RXRA, ZNF512B, COL11A1, SRSF11, PKD1P1, DAAM2, TARS1, ZC3H12A,
YBX3, SIPA1, PLXNB1, CALML5, PSMD2, DUSP2, RABEP2, DNAAF5, TACSTD2, MCM6, NELFB, LOXL2, SRGN, AHSG, PSMD13, BRD4, MPRIP, FUS, GRWD1, MED16, ABCG1, SEC24A, AKAP8L, CENPB
